Organism: Homo sapiens
Source: Harmonizome dataset NIBR DRUG-seq U2OS MoA Box Gene Expression Profiles
Set type: drug perturbation
Association: gene-drug perturbation associations by differential expression of gene following drug perturbation
Measurement: gene expression by RNA-seq

Increased expression (28):
RPS14, OLFML3, COX8A, COX6B1, ROMO1, SNRPB, DNPH1, NDUFA9, TNNI3, VPS28, RPS15, TBCB, RPL35A, RPL38, MLF2, HSPB1, RPL37A, C19orf33, EIF5AL1, APEH, PTOV1, POLR2E, ECHS1, SNRNP200, NLRP11,
RPLP2, PLD6, GDI1

Decreased expression (4):
CENPF ZNF740 RPL11 RPL4

Gene set: BD-34-PN26_0.1uM
Dose=0.1uM (Novartis)
